# Prednisolone

Organism: Homo sapiens
Source: Enrichr library LINCS L1000 Chem Pert Consensus Sigs
Set type: genes differentially expressed after treatment with a drug or compound
Resource: https://maayanlab.cloud/sigcom-lincs/#/Download

Up-regulated or higher (245):
ACSL1, ACTA2, ADAM10, ADH1B, AEBP1, AKAP12, AKR1C2, ALDH1A1, ALDH1L1, AMIGO2, ANGPT1, ANOS1, ANP32E, ANXA1, APOD, ARHGEF40, ASPN, ATAD2, B3GNT2, B4GALT3, BBOF1, C3, CA2, CCN2, CD27,
CD34, CD36, CD40, CDC42, CDC42SE1, CES2, CHRDL1, CILP, COL21A1, CRYM, CSTA, CTPS1, CTSZ, CXCL12, CYP4B1, DAZAP2, DCK, DCN, DDX21, DDX3X, DEPP1, DHRS3, DICER1, DIPK1A, DLC1,
DMD, DPP8, EFEMP1, EFHD1, EGR3, EIF2S3, EIF4G1, ELN, ELP1, EMP1, ENC1, ENPP2, ESRP2, FABP4, FABP5, FBN1, FEZ1, FGFR3, FKBP5, FTSJ1, GABRP, GALNT14, GASK1B, GJA1, GLUD2,
GPC3, GPRC5A, GPX7, GYS1, HACD1, HEY1, HLA-DQA1, HLF, HOXC6, HSPA8, ID3, IDH3A, IFRD2, IGLL1, IL17RB, IL27RA, IL32, ILF2, IMP4, INA, INPP5A, IRAK3, IRF6, IRF8, ITGA6,
ITM2A, JADE2, JCHAIN, KDM6A, KLF9, KLHL9, KRT14, KRT17, KRT19, KRT5, KRT7, LAMC2, LAMP5, LOX, LTBP2, MAGEA12, MAGEA3, MAGEA4, MAGEA6, MAGEB2, MAGEH1, MALL, MAOA, MAOB, MET,
MFAP5, MGP, MLXIP, MN1, MRPL3, MRPS12, MRPS2, MT1E, MUC16, MYBPC1, MYO1B, MYOF, NACC2, NCAPD2, NDRG2, NF2, NFATC3, NFKBIA, NNMT, NOP16, NR2F6, NUAK1, NUDT11, OAT, ODC1,
OLFML1, OXA1L, P2RX5, P2RY14, P3H2, PABPC4, PAX5, PDE4B, PDE4DIP, PER1, PGC, PHB2, PLEKHA1, PLIN2, PLLP, PLPP1, PLSCR3, PON3, POSTN, POU2AF1, PPOX, PRKAG2, PRR15L, PTPRM, RAB25,
RAB4A, RBM3, RFTN1, RGCC, RGS2, RGS5, RIMS3, RIOX2, RNH1, RRAD, RRM2, RRS1, S100A10, SDC2, SELENOW, SEMA3C, SERBP1, SERPINA1, SERPINA3, SERPINF1, SERPING1, SET, SFRP1, SFTPD, SHC1,
SIK1, SLC1A1, SLC25A5, SLC31A2, SLC7A6, SMC1A, SPINT2, SRM, SRPX, SRSF6, STAP1, STK39, TAGLN, TCF4, TCIM, TCL1A, TFRC, THBS2, TLE1, TMEM204, TMEM243, TMSB15A, TMT1A, TOB1, TP53I3,
TPPP3, TRIM29, TSC22D3, TSPAN1, TUBB6, TUBG1, UBE2E3, UFC1, USP16, VASP, VCAN, WSB2, WWP2, XPNPEP1, ZBTB16, ZDHHC6, ZFP36, ZNF281, ZNF365, ZNF423

Down-regulated or lower (245):
ATP2B1 FCGBP CDH17 MAMLD1 USP9Y INSM1 SLC75A1 CLGN SLC38A6 SST NPC1 PLCB4 SRD5A1 REEP1 MMP12 MARCKS MSMO1 TRPC1 TRAPPC3 CREBL2 LSP1 FAM162A TFF3 SATB2 TYRP1
PLXNC1 PCCA ENPP1 TOX3 TARP SPAG16 STC1 NTS UCP2 GUCY1B1 S100A7 BASP1 DACH1 AOC1 RAP1GAP PCP4 KCTD3 CAPG CLIC1 BEX3 HSPA6 ALG8 ZNF136 SQSTM1 SLPI
CTH CRCT1 TMEM176B SFXN3 DUSP4 PPP2R2B SEMA4C PSMB8 ESR1 CGA IER3 DNAJC12 DHCR24 COX5B IDH1 FOXF1 NEFH SPINK4 FBXO21 ZFPM2 LYPD1 OPN3 NEU1 GPX2 MED13
ASCL1 GATA6 TM4SF1 QSOX1 PYCARD AAMDC NRIP3 DZIP1 PMEL TRIM36 UFM1 KCNJ16 PPP2R5E DHRS2 CEACAM5 ZBTB20 BEX1 ZNF430 LRP4 CYP51A1 VAT1 IGFBP5 ADAM28 RCN1 ACOT13
MATN2 NPIPB3 RNASE1 ZNF43 CXCL3 OARD1 PBX1 LGALS1 PELI2 CFB SOD3 PLA1A SPRR2B TPSAB1 PDZK1IP1 LCN2 FEM1C RALGDS RAB5B CD300A LGR4 CX3CR1 FOXF2 RAB8A ZNF91
FBXW12 PSAP ALDH8A1 CHMP4A RAP2A PDGFD SLC67A1 CD55 NR0B1 HMGCS1 TSPAN15 DNAJA3 PI3 RPS4Y1 RRBP1 CDKN1A MEIS1 NSG1 LST1 CLU KLK11 BTG1 CPVL CCNA1 PSPH
C2CD5 EIF1AY ATP5ME DDIT3 PTPRN2 RPA3 IFIT1 MERTK PTPRD FLRT3 TMEM158 NECTIN3 GSS PAN2 GOLPH3L TBXAS1 SCD5 NPTX1 STAB1 TYROBP ATP6V1B2 SQLE GPM6B PAK1 L1TD1
KDM5D ZNF586 TSPAN8 CCNG2 CHAC1 GMPR MUC13 ECM1 GPR137B FADS1 ANXA6 TM7SF3 LRRC37A3 LY96 HMGN5 BCHE LAPTM4B NOTCH2NLA ME1 MARCKSL1 TXNDC9 TFF1 DAB2 ATP10B STK10
AIF1 SLC7A11 INSIG1 SEL1L3 EPHX1 OLFM4 PTPRO STAG2 WT1 ARAP2 HSPA13 NMI PHGDH AMACR CFI ADGRG2 HERC5 PIGG GPRC5B IL7R PTP4A3 ACAT2 SERPINE2 TTC39A NDRG1
IFIT2 IFRD1 CITED1 AKR1B10 DDX3Y EPHB2 GALNT6 GSTM3 STK38L FADS2 ABCB6 G6PD G0S2 RDH11 TUBB2B CASP1 HMG20B LTBP1 HMOX1 DHCR7
